# GSE111247 11 V 13 TEMOZOLOMIDE HUMAN

Organism: Homo sapiens
Source: Enrichr library RummaGEO DrugPerturbations 2025
Set type: genes differentially expressed after treatment with a drug or compound
Resource: https://rummageo.com/

Up-regulated or higher (570):
ABCB1, ABL2, ABLIM2, ACSL5, ADAMTS16, ADAMTS20, ADAMTS6, ADAR, ADNP2, ADPRS, ADRA2A, ALKBH1, ALS2, ANKFY1, ANKLE2, APOBEC3G, APOL1, APOL3, ARHGAP25, ARHGAP29, ARIH2, ARMCX4, ARSJ, ATG16L1, ATL1,
ATOX1, ATP1A4, ATP6V1B2, ATXN7L1, AXL, B2M, BATF2, BCL2L13, BCL2L2, BDKRB2, BLZF1, BMF, BRCA2, BRPF3, BST2, BTC, BTN2A1, BTN3A1, BTN3A2, BTN3A3, C1R, C1S, C3orf52, C6orf89, C8A,
CA6, CALCA, CALR, CAMKK1, CARD6, CASP1, CASP14, CBFA2T3, CCDC177, CCDC194, CCL2, CCL26, CCNK, CCR1, CD248, CD274, CD44, CD68, CD8A, CDK5RAP1, CDKAL1, CEACAM19, CEP72, CFLAR, CHD6,
CHD8, CHGA, CHIC2, CHMP5, CHRNA1, CITED2, CLDN14, CMA1, CMPK2, CMTR1, CNOT9, COL17A1, COLEC10, CPA4, CPAMD8, CPT1B, CR1L, CSF1, CSF2, CSRNP1, CSTF2T, CTPS1, CTSS, CXCL8, CYP27B1,
DCP1A, DDAH1, DDO, DDX60, DDX60L, DENND3, DENND5A, DES, DHODH, DHRS7B, DHX34, DHX58, DHX8, DKK1, DNAJA1, DNMT3B, DOCK3, DOCK5, DRC10, DSEL, DTX3L, DUSP10, DUSP3, DUSP5, EBI3,
ECHDC2, EEF1A2, EFNB2, EGFL6, EHD4, EIF2AK2, ELF3, ELMOD3, ELOA, ELP3, EMC1, EMC7, EML1, EML6, ENTHD1, EPG5, EPSTI1, ERCC3, ETV7, EXOG, EXOSC10, EXOSC2, FASN, FBXO32, FBXO39,
FBXO6, FCMR, FFAR1, FGR, FIRRM, FKBP11, FKBP15, FKBPL, FLII, FLT4, FMNL1, FOLR3, FOSB, FOSL1, FRMD5, FRMD6, FSCN3, FST, FSTL3, GABRE, GANC, GATA6, GBP1, GCA, GCNT4,
GJA10, GLRX, GMPR, GPATCH4, GPN1, GPR158, GPR176, GPR88, GPRC5A, GTPBP1, GUCY1A2, GYPC, GZMB, H1-0, HBEGF, HDGF, HELZ2, HERC5, HERC6, HFE, HIVEP2, HLA-A, HLA-B, HLA-C, HLA-E,
HLA-G, HOOK2, HROB, HTR3C, IFFO2, IFI16, IFI27, IFI30, IFI35, IFI44, IFI44L, IFI6, IFIH1, IFIT1, IFIT1B, IFIT2, IFIT3, IFIT5, IFITM1, IFITM3, IFNB1, IFNGR2, IFNL1, IFNL2, IFNL3,
IGF2BP1, IL11, IL12RB1, IL15, IL15RA, IL18BP, IL1RAPL1, IL1RN, IL24, IL4I1, ILRUN, IMPDH2, INHBA, INPP1, INTS7, IQCC, IRAK2, IRF2, IRF7, IRF9, ISG15, ITPRIP, KAT2A, KBTBD8, KCNJ12,
KCNJ2, KDM2A, KHDRBS3, KIAA1217, KIF6, KLF10, KLHL30, KLHL38, KRTAP2-3, L2HGDH, LAMB3, LAP3, LARS2, LGALS3BP, LGI1, LHX6, LIMS3, LIPH, LONP1, LONRF3, LRRC43, LSG1, LY6E, LYPD1, MAFF,
MANSC1, MCCC1, MCTP2, MDN1, MEGF6, METAP2, METTL1, MICB, MILR1, MLKL, MMP13, MOB3C, MOV10, MPG, MRM2, MSL3, MSMP, MTMR11, MX1, MX2, MYD88, MYO1A, N4BP1, NAT10, NAT8,
NCSTN, NEDD4L, NFE2L3, NFX1, NGFR, NKAIN1, NLE1, NLRC5, NMI, NOMO1, NOP56, NR1D1, NRARP, NRBP1, NT5E, NUAK2, NUB1, NUP214, NUP42, NUP88, NVL, OAS1, OAS2, OAS3, OASL,
OPTN, ORC5, OTUD7B, PAQR5, PARP12, PARP14, PARP6, PARP9, PATL2, PAX8, PCDH1, PDCD1LG2, PDE2A, PDIA4, PDZD2, PELO, PFDN2, PFKFB4, PHF11, PIEZO2, PIGB, PINLYP, PIP5K1A, PLA1A, PLAAT4,
PLAUR, PLEKHA4, PLSCR1, PML, PMP22, PNPT1, POLR1B, POLR3A, PPM1K, PRMT5, PROX1, PRR16, PRSS51, PSMA6, PSMB8, PSMB9, PSMC1, PSMD11, PSME1, PSME2, PTGS2, PTN, PVR, RAB11FIP1, RAET1L,
RASGRP3, RBM19, RBPJL, RFT1, RFWD3, RFX5, RIGI, RIPK2, RND1, RND3, RNF114, RNF121, RNF141, RNF213, RNF8, ROS1, RRAD, RSAD2, RSPH1, RTL9, RTP4, RUFY4, RWDD2B, RYR3, S100A14,
S100A2, S1PR2, SAMD9, SAMD9L, SAMHD1, SAP130, SART3, SCN2B, SCPEP1, SCUBE2, SDE2, SEC14L2, SEC14L3, SECTM1, SELENOK, SEMA3D, SENP5, SERINC4, SFRP1, SGK1, SH2B3, SH3D19, SHFL, SHPK, SLAMF8,
SLC15A3, SLC1A3, SLC25A15, SLC25A28, SLC30A3, SLC43A3, SLC4A1AP, SLC8A2, SLFN11, SLFN12, SLIT2, SLITRK2, SLTM, SMAD7, SMG7, SMG8, SMIM45, SMURF1, SMYD4, SNRNP40, SORBS2, SOS1, SP100, SP140, SP140L,
SPATS2L, SPMAP1, STAB2, STAT1, STAT2, STX3, SUPT6H, SUPT7L, SUSD1, SYNE1, SYNJ2, SYNM, SYNPO2, TBX15, TCP11, TDRD7, TENT5A, TENT5B, TEX54, TFPI2, TGIF2-RAB5IF, TGM2, THAP10, THEMIS, THEMIS2,
THG1L, TIAM2, TIMELESS, TJP2, TLDC2, TLR3, TMEM106A, TMEM154, TMEM229B, TMEM62, TMPRSS7, TNF, TNFAIP3, TNFAIP8L2-SCNM1, TNFRSF12A, TNFRSF1B, TNFRSF9, TNFSF10, TNFSF8, TOE1, TOMM34, TOP3A, TRAF1, TRANK1, TRIM14,
TRIM21, TRIM22, TRIM25, TRIM38, TRIM5, TRIM6-TRIM34, TRIM69, TRMT10B, TSLIG1, TSR2, TTC23, TTI1, TTLL4, TXNL4B, TYW5, UBA7, UBAP1, UBAP2, UBE2L6, UBE3D, UBN1, UCN2, UNC93A, URB2, USP18,
USP32, USP43, UTP14A, UTP25, VCAM1, WDCP, WDR74, WNT10B, WNT7B, XAF1, XDH, XIRP1, XK, XKRX, XPO5, YEATS2, ZBTB2, ZBTB21, ZBTB32, ZC3HAV1, ZC3HC1, ZCCHC17, ZCCHC2, ZFAND2A, ZFYVE26,
ZIK1, ZMYND12, ZMYND8, ZNF133, ZNF200, ZNF26, ZNF317, ZNF416, ZNF438, ZNF45, ZNF473, ZNF485, ZNF530, ZNF572, ZNF613, ZNF697, ZNF736, ZNF827, ZNFX1, ZZEF1

Down-regulated or lower (443):
AAK1, ABCC1, ABCC4, ACKR3, ACO1, ADD2, AGAP1, AHNAK, AKR1B10, ALDH18A1, ALDH1A3, ALKAL1, ANG, ANKH, ANTXR1, ANXA2, ANXA7, APOL4, ARB2A, ARHGAP9, ARHGEF3, ARL6IP5, ARPC5, ATF4, ATL3,
ATP5F1A, ATP5F1E, ATP5ME, ATP5MG, ATP5MJ, ATP5PB, ATP5PD, ATP5PF, ATP8A1, ATP8A2, ATP8B3, ATP9A, ATPSCKMT, BICD2, BLVRA, BRD3, C11orf96, C15orf61, C17orf58, C4orf36, CA5B, CACNA1D, CACNG1, CAMSAP1, CAP1,
CASK, CASP6, CASTOR2, CCDC69, CCNDBP1, CDC42BPB, CDK19, CDKN2B, CDS2, CELF2, CERK, CERS1, CETN2, CHORDC1, CHRFAM7A, CHST3, CHST7, CHSY1, CIMAP1D, CLDN22, CLTC, CMKLR2, CMTM4, COL21A1, COL23A1,
COMMD6, COMTD1, COPZ2, COQ7, COX5A, COX5B, COX7A2, COX7B, COX7C, COXFA4, CRB3, CTAG1A, CTBP2, CTDSPL, CTNNA1, CTNNB1, CTNNBIP1, CUX1, CXCL14, CYFIP1, DBI, DCAF7, DDX3X, DEPTOR, DERA,
DERL1, DIRAS2, DNAAF9, DOK4, DOP1B, DPYSL2, DPYSL3, DRD4, DST, EEF1A1, EEF1G, EEIG1, EFHD1, EGLN1, EI24, EIF2S3B, EIF4EBP2, ELAVL1, ELOVL5, ENDOD1, ENPP5, ENTPD4, ENTPD5, EPHX1, ERC2,
EVA1B, FAABTP, FAM114A1, FAM120A, FAM168A, FAM168B, FAM171A2, FARP1, FBLL1, FBXL15, FBXL17, FCN3, FDFT1, FECH, FGFR1, FITM2, FMO3, FNBP1, FOXD1, FOXL2, FRK, FTH1, FTL, FZD1, GALNT11,
GDE1, GDF11, GET1, GFRA1, GLRX5, GLTP, GNB1, GNG5, GPC2, GPC4, GPM6B, GREM2, GRID1, GSDME, GSK3B, GSN, GSR, GSTA4, H2AZ2, H3-3B, H6PD, HABP4, HACD2, HDAC4, HDDC2,
HHIP, HINT1, HMCES, HMGCR, HMGCS1, HMOX1, HNRNPM, HSDL1, IARS2, IDH1, IDI1, IFT122, IGSF3, IMPA2, INAFM1, INSIG1, IRS1, ISYNA1, ITGA6, ITIH5, ITPRIPL2, JUND, KCTD18, KCTD7, KIAA0232,
KIF26B, KLF2, KLHDC2, KLHL36, LAMA4, LANCL3, LAPTM4A, LARGE1, LARP4B, LEF1, LIN28A, LITAF, LIX1L, LMCD1, LONRF1, LPAR3, LPGAT1, LPIN1, MAF, MAGED1, MAGED2, MAP2K5, MAPKAP1, MATN2, MAZ,
MCC, MDH1, MEX3B, MEX3D, MFSD6, MIMS2, MINDY1, MMP12, MPC2, MPZL1, MRPL34, MRPL48, MSI2, MSMO1, MSN, MUSK, MXD3, MYL12B, MYO5A, MYORG, MYZAP, NBDY, NDUFB10, NDUFB4, NDUFB6,
NDUFC1, NDUFS5, NEO1, NFIB, NIBAN1, NIPAL3, NKX2-2, NLGN4X, NME2, NME3, NNT, NPTN, NQO1, NREP, NRXN3, NTN3, NUDT3, NXPE3, OCEL1, OLFML2B, OR51L1, OST4, PACRG, PANK1, PAPSS2,
PAQR8, PARD6G, PCCB, PCDHB13, PCGF3, PCP4L1, PCYOX1, PCYOX1L, PDIA5, PDK3, PFDN5, PGK1, PHACTR3, PHKB, PHOSPHO1, PIGR, PIK3R2, PLA2G4D, PMEPA1, PPIA, PPIAP59, PPIC, PPM1H, PPP1R16B, PRDX1,
PRICKLE1, PRKAR2A, PRKCA, PRKX, PROC, PROCA1, PRPSAP1, PRSS2, PRUNE1, PSAT1, PTCH1, PTGFRN, PTPN9, PTPRN2, PXMP4, PXYLP1, PYGL, RAB11A, RAB1A, RAB31, RAB3IP, RAB4A, RAB6A, RALGPS1, RASL11A,
RBBP7, RCAN3, RFTN1, RFX2, RGS9BP, RHOA, RHOQ, RNASE4, RNF103-CHMP3, RNF130, RPS27, RPS8, RTN4, S100A10, SAMM50, SAPCD2, SARAF, SBSPON, SC5D, SCAND1, SCD, SCD5, SCUBE3, SDC2, SDHC,
SEC22C, SEL1L3, SERGEF, SERINC3, SERINC5, SFT2D2, SGPL1, SH3BP5, SH3PXD2B, SHROOM2, SIK2, SKI, SLC12A2, SLC17A5, SLC25A3, SLC25A51, SLC26A2, SLC2A10, SLC2A4RG, SLC39A11, SLC44A1, SLC44A3, SLC4A8, SLC9A3, SMIM14,
SMIM22, SNTB1, SNX29, SNX9, SOAT2, SOCS4, SORCS1, SORCS3, SOX18, SOX2, SOX4, SPCS1, SPRING1, SQLE, SRXN1, SSBP4, STAU2, STIMATE-MUSTN1, SUMF1, TBC1D14, TBC1D26, TBL1X, TDRKH, TEX46, TFRC,
TIAM1, TLCD2, TLNRD1, TLR9, TMA7, TMCC2, TMEM150C, TMEM170B, TMEM248, TMEM8B, TMSB4X, TNFSF12, TNN, TNS2, TOX2, TPD52L1, TPM3, TRIB2, TRIM16, TRIM2, TSPAN33, TSPAN7, TSSK6, TTL, TXNDC15,
TXNRD1, UNC45B, UQCRC2, URI1, UVSSA, VIM, WNT3, WSB2, YBX1, YPEL1, YWHAG, ZCCHC14, ZDHHC2, ZIC1, ZIC4, ZMAT3, ZNF516, ZNF865

Study: GSE111247
